Organism: Homo sapiens
Source: Harmonizome dataset LINCS L1000 CMAP Signatures of Differentially Expressed Genes for Small Molecules
Set type: small molecule perturbation
Association: gene-small molecule associations by differential expression of gene following small molecule perturbation
Measurement: gene expression by L1000 assay

Increased expression (57):
1060P11.3, ACAT2, ADA, AGT, ALDH5A1, AQP3, AREG, ASCL1, ATF3, BCL2A1, BPHL, C1orf116, CDC25A, CHI3L1, CKS2, CLDN10, CLPX, CNN3, CPB1, CRIP1, DCN, DLK1, DNTTIP2, ETNPPL, FASTKD5,
FGFR3, GGH, H2AC6, HBB, HOPX, IFNGR1, KRT14, KRT23, LRRC17, LRRN3, MAN1A1, NEFH, NUP58, ORM1, PEG3, RGCC, RHOB, RIDA, S100A12, S100A9, SCGB1D2, SCGB2A1, SCRG1, SERPINI1, SORL1,
STAR, TM4SF1, TNFAIP6, TPD52L1, TSPAN12, XIST, ZDHHC11

Decreased expression (41):
DDX3Y, MAFB, HOXB7, ADA2, PAN2, SPP1, EFS, CRYBG1, KDM5D, CD36, NRP1, STC1, ARL4C, RPS4Y1, E2F2, AKR1B1, SOBP, KCTD12, FGL2, TRIB2, MET, MYO10, CD93, RARRES1, FADS1,
ZFP36L1, EPB41L3, ETV5, LAP3, MAP1B, SOX11, MXRA5, FABP4, DEGS1, AKR1B10, SETBP1, FABP5, COLEC12, PDLIM1, SIDT2, TCN1

Gene list: BRD-K03063480_PF-477736_HS578T_24_h_0.04_um
